# CFTR Colon Knockdown GSE76095

Organism: Mus musculus
Source: Enrichr library RNA-Seq Disease Gene and Drug Signatures from GEO
Set type: genes differentially expressed between conditions of a GEO RNA-seq study
Resource: http://www.ncbi.nlm.nih.gov/geo/

Up-regulated or higher (497):
Erln Defa33 Papss1 Scamp1 Txnip Rpl21 Krt8 Rps24 Mgp Efhd2 Sdf4 Slc25a39 Cep85 Eif3e Rpl23 Gm10175 Muc13 Tpi1 Atp5f1b Smim24 Golph3l Gpi1 Tmt1a3 Herpud1 Gas6
Rhoj Rps16-ps2 Ubb Rpl27-ps3 Hepacam2 Spock2 Rps11 Pim3 Slc6a8 Ptms Ifitm2 S100a16 Morf4l1 Ube2d3 Defa37 Tpm1 Slc40a1 Atp5f1d Eif4b Zfp36l2 Aldoa Rps27 Hoxb13 Rps23 Selenop
Dcn Rps28 Lgals4 Pabpc1 Gapdh Gm9843 Hmgn1 Ndrg1 Hba-a2 Cox5b Anxa8 Pfn1 Rpl36 Epcam Rplp2 Idh2 Hdgf Aldh1l1 Actg2 Ctsl Fth1 Eif4a1 Hba-a1 Rpl35 H1f2
Crip1 Rps26 Mapk13 Cox7a2l Rpl4 Rps29 F11r Rps27a Map1lc3b Pla2g2f Rps16 Thbs4 Rpl31 Ccn3 Fhl1 Krt7 Ftl1 Klf4 Eif1 Cbr1 Tmem64 Mapk3 Oaz1 Rnf149 Aoc1
Rpl23a Rpl37a Rplp0 Cldn3 Timp3 Gnb2 Rps6-ps4 Ndufb9 Eef1b2 S100a6 Rps10 Skap2 Mt2 Rpl3 Uba52 Gpx4 Rep15 Gm29216 2200002D01Rik Rps13 Krt18 Rpl36a Cd9 Fuca1 Gm7536
Ppp2cb Cnn1 Tpt1 Atp5mc3 Pdxdc1 Rps21 Ctdsp2 Psmb4 GM15662 Nop53 Fkbp8 Rpl30 Rpl9 Tfcp2l1 Tubb5 Rpl10a Rpl10a-ps1 Rpl17 Tff3 Rhob Rps23-ps1 Ubald2 Igfbp3 Aldh2 Atp5f1a Hadh
Cox6a1 St3gal6 Coxfa4l3 Hmgb1 Psma7 Net1 Rpl32 Ndufs2 S100a11 Akr1c14 Sdc4 Tmem254 Cdc50b Pigr Pam Prdx6 Npc2 Klk1 Bsg Adipor1 Phb2 Defa32 Chchd2 Pcbp2 Rps17
Limk2 Rps14 Atp5po Tgm3 Mmp10 Slc25a3 Akr1a1 Sat1 H1f0 Pkm Anxa7 Eef1a1 Gnai2 Itih5 Btg1 Prss32 Tmbim6 Aph1a Mgst3 Pnpla2 Mgat4b Slpi Echs1 Plp2 Clic1
Rpl31-ps8 Smpdl3a Gsdmc2 Rpl18 Rnh1 Hnrnpa0 Tomm20 Ctbp1 Cela1 Aqp8 Aldh1a3 Sqstm1 Sod1 Rps4x Marcksl1 Acta2 Adcy6 Mdh1 Tmem59 Itm2b Rpl27a Nans Rps12 Rps2 Sprr2a1
Myh11 Cyc1 Hbb-bs Gm28438 Myl6 H2-D1 S100a9 Rpl7a S100a8 Hsd11b2 Lgals3 Sycn Sectm1b Elf3 Mpzl1 Aco2 Apoe Uqcrh RP24-560O24 Krt19 Pdcd4 Ppa1 Ggh Tjp3 Eif2s2
Anxa1 Golm1 Zg16 Vasp Akt1 Hopx Ppp1r1b Mdh2 Serpinb1a Eif3h Stard10 Btf3 Des Naca Rps5 Rpl7 Lars2 Eif4h F3 Saa1 Adh1 Slc25a5 Rps9 Pccb Gsn
Rps19 Gpr15lg Mknk2 Cldn4 Myl12a Slc1a5 Uqcrc1 Ndufb8 Gabarap Cox4i1 Atp12a Ca2 Sprr2a3 Cnbp Ak3 Anxa11 Mt1 Rpl11 Rpl15 Plcb3 Tpm2 Prdx5 Arpc2 Tspan1 Rps15
Spink4 Serpinb6a Fam3d Junb Cdx1 Lypd8 Atp6v0c Rpl13 Dctn2 Sprr2a2 Rps3a1 Uba52rt Rpl28-ps1 Csnk1a1 Cox5a Csrp1 Atp1a1 Ppp1r2 Mptx1 Nme2 Rps12-ps3 Gne Kif1c Ddit4 Rps8
Jund Spint2 Tpt1-ps3 Mmp3 Eif6 Cox7c Rpl41 Tspo Rpl14 Mpzl2 Tmem176b Psmb1 Rpl34 Rps6 Serpina3n Rtcb Rpl10 Rpl37 Rps7-ps3 Trak1 Nsa2 H3f3a Slc44a1 Pink1 Tmem45b
Slc26a2 Hmgb2 Srebf1 Tagln Hp Selenbp1 Prdx1 Rpl19 Stra6 Rpl8 Rps18 Pdha1 Slc31a1 Rpl13a Dstn Gm10275 Arf1 Acsm3 Hbb-bt Rpl18a Mtch1 Rpl10-ps3 Eif3i H3f3b Actg1
Eif5a Slc20a1 Vim Pyy Nucb1 Ly6e Vdac1 Myl9 Rps25 Calm1 Spink1 Reg4 Mmp13 Nhsl3 App Ppia Rbm3 Tes Hsp90ab1 Rpl35a Pllp Rplp1 Lad1 Cldn8 Rpl39
Gsdmc4 Ccni Atp5f1c Txn1 Eef1g Rpl24 Rcc2 Pttg1ip Cldn7 Gpx1 Eno1 Vdac2 Slc60a1 Pde9a Cox8a Phgr1 Myl12b Hexb Rps3 Pisd Paics Ndufv1 Maoa Pgk1 Cct2
Ndrg2 Rpl6 Jpt1 Camk1d Muc17 Chmp1a Calm2 Cd63 Rpl29 Tax1bp1 Ckmt1 Capns1 Rps15a Uqcrc2 Plat Rpl26 Arhgdia Hmgn2 Ccnd2 H2aj Ptp4a2 Suclg1 Rps20 Ier3 Gm5641
Hoxd13 Wfdc2 Eif3f Rack1 Serinc3 Tmsb4x Rpl15-ps3 Slc5a8 Arpc5 Mgat4a Tle5 B3gnt5 Sdhd Fxyd6 Atp5pb Atp6-ps St6galnac6 Sumo3 Tspan3 Ldha Hmga1 Rhoa Mkrn1 B3gnt7 Rpsa
Slc25a4 Cdkn1a Ptma Dazap2 Hint1 Atp1b1 Chmp4b Lamc2 Aplp2 Cirbp Rpl38 Gm15500 Rpl28 Sval1 Eef2 Sema4g Defa20 Trp53i11 Sgk1 Cttn Atp2a3

Down-regulated or lower (498):
Igkv4-61, Larp4, Trim25, Ighg1, Hspa8, Ddah1, Krt20, Ddb1, Atp10b, Caprin1, Pank3, Tfrc, Raph1, Iqgap2, Hnrnpab, Vcp, Tgfbr2, Ube4a, Cfi, Idh1, mt-Cytb, G3bp2, Cdhr5, Ighv1-62-2, Ca12,
Dennd4c, Nup205, Set, Igkv6-32, Arfgef1, B2m, Hnrnpul2, Mgat4c, Vps13b, B3galt5, Dnajc10, Sf3b1, Cdx2, Plet1, Rangap1, Mybbp1a, Trrap, Ssr1, Akap13, F13a1, Med14, Pxdn, Gcnt3, Thbs1, Pcm1,
Ptpro, mt-Co1, Skil, Pld1, Cpne3, Ccng1, Slc26a3, Adnp, Sbno1, Ide, Igkv3-4, Kmt2a, Clca4b, Tnfrsf19, mt-Co3, Zfp106, Pdcd6ip, Cyfip1, Sypl1, Pik3c2a, Igfbp5, Dock5, Fryl, Macf1, Myadm,
Cdv3, Dmbt1, Tm9sf3, GM9864, Smg1, Lrig1, Prrc2c, Rnf213, Pdia4, Ighv1-82, Cftr, Fcgbp, Ralgapa2, Ddx21, Atrx, Ganab, Kpna4, Polr2a, Tnpo1, Azin1, Tnks2, Tubb4b, Csde1, Cmah, Otud4,
Sfpq, Cldn15, Hcfc1, Ap2b1, Erap1, Ubap2, Tor1aip2, Myo6, Lmnb1, Sptssb, mt-Nd5, Mbnl1, Nos2, Sec24c, Gspt1, Usp9x, Mall, Kpnb1, Serp1, Rc3h1, Cdh1, Rock2, Itgb4, Ankfy1, Larp1,
Pik3r3, mt-Nd1, Sh3d19, Lyz1, Snrnp200, Hnrnpa3, Usp47, Stt3b, mt-Nd2, Muc4, Eps8, Tmem245, Tpr, Dnajc3, Ubn2, Guca2a, Adamdec1, Dcp2, Cad, Aqp4, Taf15, Hmgcr, Hnrnpu, Alkbh5, Ang4,
Iqgap1, Cers6, Sema7a, Nisch, Tmed7, Myo18a, Ahnak, Reg3b, Hnf4a, Golga4, Ankhd1, Stat1, Odc1, Steap4, Hspg2, Gm21092, Gm12895, Btaf1, Mob1a, Gtf2i, Snd1, Habp2, Apoa1, Mep1b, Actn1,
Sf3b3, Clca3b, Ptbp3, Nars1, Apol10a, Rps7, Ckap5, Mapk1ip1l, Col12a1, Taf1, G3bp1, Nav2, Tns3, Thbd, Lrp1, Actr2, mt-Nd3, Baz1b, Itln1, Pdia3, Canx, Pbrm1, Ipo7, Ep400, Kif5b,
Defa3, Hyou1, Hnrnph1, Mpeg1, Sppl2a, Mmp7, Fem1b, Tns4, Eif3a, Myo7b, Igkv10-96, Noct, Dhrs9, Ubr5, Golgb1, Gcc2, Cbx5, Ighv1-64, Prelp, Col6a3, Rsrp1, Ceacam1, Il6st, Rab3gap1, Tardbp,
Tmpo, Ptp4a1, Dst, Fabp2, Slc1a4, Bltp2, Ddx3x, Ctnna1, Uba1, Nbr1, Prrc2b, Ipo5, Ptprg, Son, mt-Nd4, Ints3, Cnot1, Ranbp2, Tent5c, Med13, Hspa4, Hectd1, Ddx17, Copg1, Itgav,
Lgals3bp, Top1, Flnb, Hoxa10, Sp1, Eif4g1, Pnliprp1, Cdhr2, Naa15, B4galnt1, Papola, Kmt2e, Ppp1r15b, Igfbp4, Bptf, Mki67, Dsp, Itga6, mt-Co2, Smchd1, Sulf2, Pdia6, Arf6, Hsp90aa1, RP23-402O17,
Slc38a4, Cyp2c65, Rrbp1, Fasn, GM11518, Kmt2d, Pcsk9, Atp2a2, Ca1, Pls1, Lyz2, Hdlbp, Mlec, P4hb, Galnt4, Kdm5c, Hsph1, Anpep, Srcap, Tmcc3, Sptan1, Fndc3a, Eif4g2, Edem1, Col1a2,
Ddi2, Tenm4, Huwe1, Arid1a, Cd44, B4galt6, Nckap1, Nfe2l2, Sec16a, Gtf3c1, Ly6m, Met, Xpo1, mt-Nd6, Eif4g3, Dsc2, Ptprj, Ccdc3, Zdhhc21, Edem3, Tmem131, Psme4, Gvin-ps3, Smarca5, Anxa4,
Fbln1, Wnk1, Ldlr, Nap1l1, Elovl6, Lpgat1, Eprs1, Trip12, Copa, Tgm2, Uhmk1, Ccdc71l, Cdc42bpa, Herc2, Prpf8, Lmo7, Tjp1, Clca1, Igf2r, Cd74, Prrc2a, Usf3, Ptgfrn, Gm28437, Tmprss2,
Ube3a, Tln1, Jchain, Birc6, Atp8b1, Ibtk, Lpp, Srrm2, Myh9, Agps, Igkv14-111, Sptbn1, Bmpr2, Nhsl1, Cd24a, Kitl, Fat1, Heph, Tmtc4, Kpna2, Abcb1a, Myh14, BC005537, Rpn2, Smoc2,
Zdhhc5, Aff4, Calr, Txndc5, Col3a1, 2900026A02Rik, Pds5a, Larp4b, Fam120a, Apc, Lrrc59, Igkv1-110, Bgn, Nup98, Igkv5-48, Mib1, Emp1, Map4, Fubp1, Muc2, Ighv1-72, Heg1, C1s1, Usp24, Utp20,
Hsp90b1, Stt3a, Usp34, Rps27a-ps3, Mxd1, Ctnnd1, Igha, Ephb2, mt-Nd4l, Myo5b, Gapvd1, Ap1g1, Gm12896, Rnpep, Igkv3-2, Anapc1, Taok1, Reg3g, Wif1, Iglv1, B4galnt2, Dync1h1, Adam10, Kif1b, Casp8,
Cltc, Hmgcs2, Ak4, Ptprh, Picalm, Hnrnpa2b1, Prox1, Actb, Top2a, Nedd4, Slc38a6, Slc9a3, Retnlb, Ahctf1, Uggt1, Defa2, Bclaf1, Nrp2, Miga1, Cand1, Ankrd17, Igkc, Twsg1, Gvin5, Magt1,
Igkv8-30, Prom1, Ubr4, Hspd1, Ogt, mt-Atp8, Hk2, Sema5a, Ncor1, Cldn2, Lgr5, Cse1l, Tra2a, Trim28, Hspa5, Vil1, Hook1, Mcpt1, Abhd2, Srsf1, Plec, Smarca4, Gm28661, Lamp2, Cdh17,
Abce1, Arhgap5, Clca4a, Col1a1, Ago2, Numa1, Ddx6, Fn1, Kmt2c, Tent5a, Nopchap1, Kat6a, Glg1, Aldob, Etv5, Gcn1, Dsg2, Ash1l, Duox2, Clu, Tnks, Ccnd1, Cd177

Study: GSE76095
